# Timed Collapse Overcome Chemoresistance GSE139159 2

Organism: Mus musculus
Source: Enrichr library RNAseq Automatic GEO Signatures Mouse
Set type: genes differentially expressed between conditions of a GEO RNA-seq study

Up-regulated or higher (250):
Abcc8, Abl1, Abr, Adgrg1, Afdn, Agpat3, Akap13, Akna, Ankrd13a, Ankrd52, Anks1, Ap3d1, Arfgef2, Arhgap23, Arhgap30, Arhgap35, Arhgef10l, Arid1a, Arid1b, Arid2, Arid3a, Ash1l, Atf7ip, Atp13a2, Atp1a3,
Atp2b4, Atxn2l, Auts2, Baz1b, Bcas3, Bcor, Bicd2, Bptf, Cabin1, Cbfa2t3, Ccar2, Ccdc88b, Cdk12, Cdk13, Cdk5rap2, Cds1, Cep131, Cep250, Cgnl1, Chd2, Chd4, Chd7, Chd8, Chd9, Chsy1,
Clspn, Cntrl, Coro2a, Crocc, Crtc1, Ctr9, Dag1, Dctn1, Dhx8, Dido1, Dnajc16, Dnmt1, Dnmt3a, Dock2, Dock6, Dock8, Dusp9, Dync1h1, Dync2h1, Eif3a, Ep300, Ep400, Epg5, Erg, Fbp1,
Fcsk, Fkbp15, Flii, Flnb, Flt3, Fmnl3, Fnbp1, Foxo3, Foxp1, Fryl, Fus, Gaa, Gata2, Gigyf2, Glg1, Gm44790, Gm45234, Golm1, Gpc1, Gse1, Gtf3c1, Hcfc1, Hectd1, Herc2, Hgs,
Hif3a, Hip1, Hnrnpul1, Huwe1, Ice1, Ifnar1, Igf2r, Inpp5d, Ints1, Iqgap1, Itih5, Itpr3, Itprid2, Kank2, Kansl1, Kansl3, Kat6a, Kdm3b, Kdm4a, Kdm4b, Kif13a, Kif21b, Kmt2b, Kmt2e, Kri1,
Man2b1, Man2b2, Manba, Map3k1, Map3k6, Mast3, Mdc1, Mecp2, Med13l, Mical3, Micall2, Mrtfb, Mybbp1a, Mycbp2, Myh9, Mylk, Myo18a, Ncapd2, Ncoa2, Ndst1, Nfatc1, Nfrkb, Nin, Notch1, Notch2,
Nsd1, Numa1, Odf2, Pag1, Pbxip1, Pcdhgc3, Pcnt, Phactr4, Phf12, Phf2, Phf3, Phrf1, Pik3r4, Pitpnm2, Plbd2, Plec, Plxnd1, Pnpla7, Pole, Polr1a, Polr2a, Prex1, Pkd1, Prpf8, Prr12,
Prr14l, Pwwp3a, Tns1, Qrich1, Rab43, Rad50, Rapgef1, Rapgef2, Rasal3, Ripor1, Rnf44, Rnf6, Rreb1, Runx3, Scaf11, Scaf4, Setd1a, Setd1b, Setd2, Setx, Sgsh, Sik2, Sipa1l3, Slc38a1, Slc38a12,
Slc6a6, Smarcc1, Smc1a, Snrnp200, Spen, Spg11, Sptan1, Sptbn1, Srrm1, Stk10, Stk11ip, Taf1, Taok2, Tbc1d5, Tcf20, Tet3, Tle6, Tln1, Tnks, Tnrc18, Tns3, Tpr, Trrap, Tshz1, Ttc12,
Ttc38, Ttf2, Ubr4, Ubr5, Vps18, Wdfy4, Wdr6, Wdr81, Wnk1, Xrn1, Zc3h13, Zc3h7b, Zfp106, Zfp219, Zfp362, Zfp512b, Zfp523, Zfp608, Zfp704, Zfp710, Zfp746, Zmiz1, Zmynd11, Sp2, Zswim8

Down-regulated or lower (250):
Abracl, Actr2, Actr3, Acyp1, Adgre1, ADSS, Anxa3, Arln, Arpc5, Asnsd1, Atg3, Atp5f1e, Atp5mc3, Atp5mg, Atp5pd, Atp6v0b, Atp6v0e, Atp6v1c1, B3gnt5, B4galt6, BC031181, Calm1, Carnmt1, Cd52, Cdc42,
Cept1, Chchd1, Chpt1, Cldn15, Clec12a, Clec4a2, Cmas, Cnih4, Cops9, Cox5a, Cox7a2, Cox7c, Coxfa4, Cryzl1, Ctsb, Cyb5r4, Cyp39a1, Cytip, Dars1, Dcun1d5, Dhrs7b, Dmac1, Dnajc15, Dph3, Dpm1,
Dpy30, Dr1, Dram1, Dstn, Dut, Eef1g, Eif1ax, Eif4a2, Eif4e, Eif5a, Eloc, Elovl5, Emc6, Emc7, Emg1, Fam162a, Fam241a, Fgl2, Fkbp4, Fsaf1, Gabarapl2, Gatm, Glipr2, Glrx, Gm10053, Cycs,
Gm10177, Gm10273, Gm12696, GM28048, Gm4332, Gm8186, Gpr65, Gyg1, Hacd2, Hnmt, Hnrnpc, Hpf1, Hprt1, Hps3, Hsd11b1, Hspa8, Hspe1, Hsph1, Idi1, Il22ra2, Impa1, Klhl9, Laptm4a, Larp1b, Ldlrad3,
Lgals3, Lipo3, Lta4h, Ltb4r1, Mcee, Mcts1, Me2, Med21, Med28, Mgst1, Micos10, Mogat2, Mpc1, Mplkip, Mrpl15, Mrpl32, Mrpl51, Mrps14, Mrps15, Mrps24, Ms4a3, Msmo1, mt-Co3, mt-Nd3, Mtch2,
Ndufab1, Ndufaf2, Ndufaf4, Ndufaf5, Ndufb2, Ndufb3, Ndufb5, Ndufs6, Ndufv2, Nop10, Npc2, Nqo2, Ntaq1, Nudcd1, Nudcd2, Nudt19, Nudt5, Nup37, Nxn, Odc1, Ostc, Oxct1, P4hb, Pals2, Pcbd2,
Pclaf, Pdia3, Pgam1, Pgk1, Pilrb2, Plac8, Pnp, Poglut1, Pole4, Polr1d, Polr2g, Ppp1cb, Prdx6, Prss57, Psat1, Psmb5, Ptges3, Pxylp1, Rab29, Rab32, Rab3gap1, Rab5if, Rabggtb, Ran, Rer1,
Rexo2, Rfc4, Rgs10, Rhoa, Rpe, Rpia, Rpl13a, Rpl23, Rpl35a, Rpl39, Rpl9, Rps14, Rps16-ps2, Rps2-ps10, Rps27a, Rps27l, Rps3, Rwdd1, Sarnp, Sc5d, Scnn1a, Sdcbp, Sdf2l1, Sec11c, Sec61b,
Selenof, Selenok, Sf3b6, Sgpp1, Slc40a1, Slc71a2, Slfn2, Smim26, Smpdl3a, Snrpb2, Snrpd1, Snrpe, Snx12, Sp140, Spc25, Spcs1, Spcs2, Spcs3, Srgn, Srp9, Ssbp1, Sub1, Supt3, Tgds, Thoc7,
Timmdc1, Tm2d1, Tm9sf3, Tma7, Tmco1, Tmed2, Tmem14c, Tmem167, Tmem208, Tmem65, Tmsb4x, Tnfsf13, Tomm22, Tram1, Trem3, Ube2n, Ube2w, Ubl4a, Uchl3, Uqcc6, Vbp1, Vdac1, Vdac3, Vkorc1l1

Study: GSE139159
